Gene set: tetryzoline-6769
Species: Homo sapiens
Database: Harmonizome dataset CMAP Signatures of Differentially Expressed Genes for Small Molecules
Set type: small molecule perturbation
Association: gene-small molecule associations by differential expression of gene following small molecule perturbation
Measurement: gene expression by microarray

Increased expression (100):
ABCA2, ANP32A-IT1, APOE, ARAP1, ARPIN, ATP2A3, BMP1, CA4, CALD1, CCPG1, CD34, CDC42EP1, CDC42EP2, CLBA1, CLCN6, CLCN7, COL6A1, COPZ2, CRIP1, CXCR4, DAPK3, DLG5, DMAC2L, DMPK, DNAH17,
DNAJB5, DOK1, EHBP1L1, ELSPBP1, EPHA1, FCMR, FSCN1, FUS, GPR161, JADE2, KCNAB2, KIAA0040, KLHL25, LAMP3, LMF2, LRRC8B, LTBP4, MAST4, MLX, MMP14, MPP3, MRPL52, MTCL2, NECTIN3, NFX1,
NLE1, NOL12, NRSN2, NUFIP1, PACS1, PDLIM5, PDXK, PGAP1, PI4K2A, PIGQ, PIK3IP1, PLCB2, PLEKHM2, PML, POU2F2, PPARA, PSD3, PSD4, PTCRA, PTHLH, RANGAP1, RARA, RASL11B, RND2, RPL23,
RRBP1, S100A8, SARM1, SAYSD1, SBF1, SCARA3, SCN1B, SDHB, SEMA5A, SGSM3, SLC16A5, SMARCD1, SMG5, SSPN, SYDE1, TAGLN3, THOC5, TM4SF1, TPSG1, TRIM3, USP19, WDR62, ZER1, ZNF804A, ZNF862

Decreased expression (97):
- ADPRM (ADP-ribose/CDP-alcohol diphosphatase, manganese dependent)
- ANXA2P3 (annexin A2 pseudogene 3)
- ARC (activity regulated cytoskeleton associated protein)
- ARHGEF26 (Rho guanine nucleotide exchange factor 26)
- ARID3B (AT-rich interaction domain 3B)
- ATP10D (ATPase phospholipid transporting 10D (putative))
- BAG4 (BAG cochaperone 4)
- BAX (BCL2 associated X, apoptosis regulator)
- BTF3P12 (basic transcription factor 3 pseudogene 12)
- CCDC134 (coiled-coil domain containing 134)
- CCDC69 (coiled-coil domain containing 69)
- CNPY3 (canopy FGF signaling regulator 3)
- COPS7B (COP9 signalosome subunit 7B)
- CORO7 (coronin 7)
- CRYGC (crystallin gamma C)
- CYP17A1 (cytochrome P450 family 17 subfamily A member 1)
- CYP2B7P (cytochrome P450 family 2 subfamily B member 7, pseudogene)
- DGAT1 (diacylglycerol O-acyltransferase 1)
- EFNA3 (ephrin A3)
- ETAA1 (ETAA1 activator of ATR kinase)
- EXD3 (exonuclease 3'-5' domain containing 3)
- FAM86C1P (family with sequence similarity 86 member C1, pseudogene)
- FBXL2 (F-box and leucine rich repeat protein 2)
- FBXO22 (F-box protein 22)
- FLT4 (fms related receptor tyrosine kinase 4)
- GASK1B (golgi associated kinase 1B)
- GATA4 (GATA binding protein 4)
- GSTA4 (glutathione S-transferase alpha 4)
- H1-3 (H1.3 linker histone, cluster member)
- H2AC13 (H2A clustered histone 13)
- H2AC14 (H2A clustered histone 14)
- HLA-DMA (major histocompatibility complex, class II, DM alpha)
- HMOX1 (heme oxygenase 1)
- HOXC8 (homeobox C8)
- JMJD4 (jumonji domain containing 4)
- KCNF1 (potassium voltage-gated channel modifier subfamily F member 1)
- KMT5A (lysine methyltransferase 5A)
- LOC390998
- LUZP1 (leucine zipper protein 1)
- LZTS3 (leucine zipper tumor suppressor family member 3)
- MAPKBP1 (mitogen-activated protein kinase binding protein 1)
- MAST3 (microtubule associated serine/threonine kinase 3)
- MC1R (melanocortin 1 receptor)
- MED9 (mediator complex subunit 9)
- MEFV (MEFV innate immunity regulator, pyrin)
- METTL16 (methyltransferase 16, RNA N6-adenosine)
- MICAL1 (microtubule associated monooxygenase, calponin and LIM domain containing 1)
- MTERF4 (mitochondrial transcription termination factor 4)
- NAB2 (NGFI-A binding protein 2)
- NCALD (neurocalcin delta)
- NFE2L3 (NFE2 like bZIP transcription factor 3)
- NHERF2 (NHERF family PDZ scaffold protein 2)
- NNAT (neuronatin)
- NT5DC3 (5'-nucleotidase domain containing 3)
- NUDT18 (nudix hydrolase 18)
- OVGP1 (oviductal glycoprotein 1)
- PCDH12 (protocadherin 12)
- PCDHGB5 (protocadherin gamma subfamily B, 5)
- PDE12 (phosphodiesterase 12)
- PDPR (pyruvate dehydrogenase phosphatase regulatory subunit)
- PHEX (phosphate regulating endopeptidase X-linked)
- PIM1 (Pim-1 proto-oncogene, serine/threonine kinase)
- PIP5K1A (phosphatidylinositol-4-phosphate 5-kinase type 1 alpha)
- PLA2G3 (phospholipase A2 group III)
- PLXNA3 (plexin A3)
- QPCTL (glutaminyl-peptide cyclotransferase like)
- RAB30 (RAB30, member RAS oncogene family)
- RHBG (Rh family B glycoprotein)
- RIGI (RNA sensor RIG-I)
- RNF19A (ring finger protein 19A, RBR E3 ubiquitin protein ligase)
- RNPEPL1 (arginyl aminopeptidase like 1)
- SCYL2 (SCY1 like pseudokinase 2)
- SIGLEC15 (sialic acid binding Ig like lectin 15)
- SLC6A14 (solute carrier family 6 member 14)
- SLIT2 (slit guidance ligand 2)
- SMR3A (submaxillary gland androgen regulated protein 3A)
- SP1 (Sp1 transcription factor)
- SPTLC3 (serine palmitoyltransferase long chain base subunit 3)
- STMN3 (stathmin 3)
- TAF4B (TATA-box binding protein associated factor 4b)
- TCHH (trichohyalin)
- TCTN2 (tectonic family member 2)
- TFAP4 (transcription factor AP-4)
- TFF2 (trefoil factor 2)
- TGFB1I1 (transforming growth factor beta 1 induced transcript 1)
- TONSL (tonsoku like, DNA repair protein)
- TRIM21 (tripartite motif containing 21)
- USP27X (ubiquitin specific peptidase 27 X-linked)
- USP36 (ubiquitin specific peptidase 36)
- YY2 (YY2 transcription factor)
- ZBTB22 (zinc finger and BTB domain containing 22)
- ZDHHC11 (zDHHC palmitoyltransferase 11)
- ZNF180 (zinc finger protein 180)
- ZNF205 (zinc finger protein 205)
- ZNF442 (zinc finger protein 442)
- ZNF480 (zinc finger protein 480)
- ZNF675 (zinc finger protein 675)
